Organism: Homo sapiens
Source: Enrichr library LINCS L1000 Chem Pert
Set type: genes differentially expressed after treatment with a drug or compound
Resource: https://clue.io/

Up-regulated or higher (86):
ALDH1A3 ARHGAP28 ARHGEF10 ARHGEF15 ATP2C1 ATP6V1F ATRX BICD1 CAMK4 CHN1 CLCNKB CNPPD1 CTSS DNAH9 EIF4E ERC2 FRMPD1 GAPVD1 GNL3L IDUA ITIH3 KBTBD11 NDUFS3 NOL7 NOP14-AS1
NPEPL1 NPRL3 NQO2 NRXN2 PKLR PLOD2 PLP1 PLS3 PLSCR2 PLSCR4 PLTP PLVAP PLXDC1 PLXNA1 PLXNB1 PODXL POLR1C POLR2J POLR3F POP5 PPP1R14B PRODH PRX REEP4 RFPL2
RFX1 RIMS2 RNASEH2A RPA1 RPL18 RPL31 RREB1 SERPINB13 SERPINB3 SIKE1 SLC17A2 SLC22A1 SLC22A5 SLC29A1 SLC30A10 SLC35E1 SLC35E2A SLC38A6 SLC38A7 SLC3A2 SNAPC3 SOD2 SOX11 SPINK2 SPN
SPPL2B SQLE SRC SRGN SRPK3 SSTR3 TPI1 VAV3 ZNF79 ZNF862 ZWILCH

Down-regulated or lower (91):
- ABCC6 (ATP binding cassette subfamily C member 6)
- ACAA2 (acetyl-CoA acyltransferase 2)
- ACADL (acyl-CoA dehydrogenase long chain)
- ADAM17 (ADAM metallopeptidase domain 17)
- ADAM5 (ADAM metallopeptidase domain 5 (pseudogene))
- AKAP13 (A-kinase anchoring protein 13)
- ALDH7A1 (aldehyde dehydrogenase 7 family member A1)
- ALOX5AP (arachidonate 5-lipoxygenase activating protein)
- AMIGO2 (adhesion molecule with Ig like domain 2)
- ANK2 (ankyrin 2)
- ANXA7 (annexin A7)
- ARFGEF1 (ARF guanine nucleotide exchange factor 1)
- ARHGEF17 (Rho guanine nucleotide exchange factor 17)
- ARPC4 (actin related protein 2/3 complex subunit 4)
- ATF4 (activating transcription factor 4)
- ATF7IP (activating transcription factor 7 interacting protein)
- ATG9A (autophagy related 9A)
- ATP2B1 (ATPase plasma membrane Ca2+ transporting 1)
- B4GALT1 (beta-1,4-galactosyltransferase 1)
- BAMBI (BMP and activin membrane bound inhibitor)
- BECN1 (beclin 1)
- BLVRA (biliverdin reductase A)
- BMP4 (bone morphogenetic protein 4)
- C2 (complement C2)
- CACNB1 (calcium voltage-gated channel auxiliary subunit beta 1)
- CADM4 (cell adhesion molecule 4)
- CALCB (calcitonin related polypeptide beta)
- CASP5 (caspase 5)
- CASP8 (caspase 8)
- CD163 (CD163 molecule)
- CDC14A (cell division cycle 14A)
- CDK18 (cyclin dependent kinase 18)
- CEACAM1 (CEA cell adhesion molecule 1)
- CERS4 (ceramide synthase 4)
- CHRNB1 (cholinergic receptor nicotinic beta 1 subunit)
- CHRNG (cholinergic receptor nicotinic gamma subunit)
- COPS8 (COP9 signalosome subunit 8)
- COPZ1 (coat protein complex I subunit zeta 1)
- CPS1 (carbamoyl-phosphate synthase 1)
- CPS1-IT1 (CPS1 intronic transcript 1)
- CRCT1 (cysteine rich C-terminal 1)
- CREB3L1 (cAMP responsive element binding protein 3 like 1)
- DBP (D-box binding PAR bZIP transcription factor)
- DCAF11 (DDB1 and CUL4 associated factor 11)
- DDX27 (DEAD-box helicase 27)
- DLEC1 (DLEC1 cilia and flagella associated protein)
- DNAJC6 (DnaJ heat shock protein family (Hsp40) member C6)
- DPT (dermatopontin)
- DUSP4 (dual specificity phosphatase 4)
- E2F2 (E2F transcription factor 2)
- EBF2 (EBF transcription factor 2)
- ERG (ETS transcription factor ERG)
- FBXO9 (F-box protein 9)
- FEZ2 (fasciculation and elongation protein zeta 2)
- FSTL3 (follistatin like 3)
- GABBR2 (gamma-aminobutyric acid type B receptor subunit 2)
- GATA3 (GATA binding protein 3)
- H2BC8 (H2B clustered histone 8)
- HCG4 (HLA complex group 4)
- HMBS (hydroxymethylbilane synthase)
- HUNK (hormonally up-regulated Neu-associated kinase)
- HUS1 (HUS1 checkpoint clamp component)
- KCNJ12 (potassium inwardly rectifying channel subfamily J member 12)
- KNG1 (kininogen 1)
- LAMB4 (laminin subunit beta 4)
- LINC00588 (long independently transcribed non-coding RNA 588)
- MAGI2 (membrane associated guanylate kinase, WW and PDZ domain containing 2)
- MNAT1 (MNAT1 component of CDK activating kinase)
- MTCL1 (microtubule crosslinking factor 1)
- MTMR2 (myotubularin related protein 2)
- MYRF (myelin regulatory factor)
- NFE2L2 (NFE2 like bZIP transcription factor 2)
- NPBWR2 (neuropeptides B and W receptor 2)
- NUP133 (nucleoporin 133)
- OGT (O-linked N-acetylglucosamine (GlcNAc) transferase)
- PGRMC1 (progesterone receptor membrane component 1)
- PLA2G4A (phospholipase A2 group IVA)
- PLEKHJ1 (pleckstrin homology domain containing J1)
- PMP22 (peripheral myelin protein 22)
- PPIE (peptidylprolyl isomerase E)
- PTGDR (prostaglandin D2 receptor)
- RARB (retinoic acid receptor beta)
- RBM15B (RNA binding motif protein 15B)
- RBM6 (RNA binding motif protein 6)
- RBPJ (recombination signal binding protein for immunoglobulin kappa J region)
- RNMT (RNA guanine-7 methyltransferase)
- SASH3 (SAM and SH3 domain containing 3)
- TBC1D1 (TBC1 domain family member 1)
- UBE2J1 (ubiquitin conjugating enzyme E2 J1)
- USP1 (ubiquitin specific peptidase 1)
- WDR83OS (WD repeat domain 83 opposite strand)

Set: CPC017 SKB 24H-gr 159897-10.0
